# BRD-A18579359_-666_HEPG2_6.0_h_10.0_um

Organism: Homo sapiens
Source: Harmonizome dataset LINCS L1000 CMAP Signatures of Differentially Expressed Genes for Small Molecules
Set type: small molecule perturbation
Association: gene-small molecule associations by differential expression of gene following small molecule perturbation
Measurement: gene expression by L1000 assay

Increased expression (43):
- HMGCS1 (3-hydroxy-3-methylglutaryl-CoA synthase 1)
- SCD (stearoyl-CoA desaturase)
- FDFT1 (farnesyl-diphosphate farnesyltransferase 1)
- MSMO1 (methylsterol monooxygenase 1)
- TIMP3 (TIMP metallopeptidase inhibitor 3)
- ABHD4 (abhydrolase domain containing 4, N-acyl phospholipase B)
- CHMP4A (charged multivesicular body protein 4A)
- IDI1 (isopentenyl-diphosphate delta isomerase 1)
- FASN (fatty acid synthase)
- DDX3Y (DEAD-box helicase 3 Y-linked)
- ERG28 (ergosterol biosynthesis 28 homolog)
- GNAS (GNAS complex locus)
- ATP9A (ATPase phospholipid transporting 9A)
- CCNG2 (cyclin G2)
- ZNF185 (zinc finger protein 185 with LIM domain)
- BEX1 (brain expressed X-linked 1)
- FADS1 (fatty acid desaturase 1)
- PXDN (peroxidasin)
- ERBB3 (erb-b2 receptor tyrosine kinase 3)
- ALOX15B (arachidonate 15-lipoxygenase type B)
- DHCR7 (7-dehydrocholesterol reductase)
- SORBS3 (sorbin and SH3 domain containing 3)
- TF (transferrin)
- VIM (vimentin)
- AKR1C3 (aldo-keto reductase family 1 member C3)
- ELP1 (elongator acetyltransferase complex subunit 1)
- ALCAM (activated leukocyte cell adhesion molecule)
- LSS (lanosterol synthase)
- GPC3 (glypican 3)
- SKIC8 (SKI8 subunit of superkiller complex)
- S100A14 (S100 calcium binding protein A14)
- CEACAM5 (CEA cell adhesion molecule 5)
- SPINK2 (serine peptidase inhibitor Kazal type 2)
- FDPS (farnesyl diphosphate synthase)
- CEBPA (CCAAT enhancer binding protein alpha)
- SQLE (squalene epoxidase)
- VGLL4 (vestigial like family member 4)
- TKT (transketolase)
- EBP (EBP cholestenol delta-isomerase)
- SUV39H1 (SUV39H1 histone lysine methyltransferase)
- APOC1 (apolipoprotein C1)
- DDIT4 (DNA damage inducible transcript 4)
- ABAT (4-aminobutyrate aminotransferase)

Decreased expression (32):
- XIST (X inactive specific transcript)
- CEACAM8 (CEA cell adhesion molecule 8)
- TNFRSF21 (TNF receptor superfamily member 21)
- GLIPR1 (GLI pathogenesis related 1)
- 1060P11.3
- ID1 (inhibitor of DNA binding 1)
- EREG (epiregulin)
- F3 (coagulation factor III, tissue factor)
- ARHGDIB (Rho GDP dissociation inhibitor beta)
- STEAP1 (STEAP family member 1)
- F2RL1 (F2R like trypsin receptor 1)
- CDC42 (cell division cycle 42)
- ANXA10 (annexin A10)
- KCTD12 (potassium channel tetramerization domain containing 12)
- RNF167 (ring finger protein 167)
- PHLDA2 (pleckstrin homology like domain family A member 2)
- NFIB (nuclear factor I B)
- LCN2 (lipocalin 2)
- ENC1 (ectodermal-neural cortex 1)
- PHLDA1 (pleckstrin homology like domain family A member 1)
- DUSP6 (dual specificity phosphatase 6)
- HSPA6 (heat shock protein family A (Hsp70) member 6)
- CCN1 (cellular communication network factor 1)
- DEFA4 (defensin alpha 4)
- MMP9 (matrix metallopeptidase 9)
- COPS7A (COP9 signalosome subunit 7A)
- ICAM1 (intercellular adhesion molecule 1)
- FOSL1 (FOS like 1, AP-1 transcription factor subunit)
- IER3 (immediate early response 3)
- CXCL8 (C-X-C motif chemokine ligand 8)
- TACSTD2 (tumor associated calcium signal transducer 2)
- LAPTM4B (lysosomal protein transmembrane 4 beta)
